Gene list: CPC012 NPC 24H-BRD-K69501658-10.0
Species: Homo sapiens
Database: Enrichr library LINCS L1000 Chem Pert
Set type: genes differentially expressed after treatment with a drug or compound
Resource: https://clue.io/

Up-regulated or higher (51):
PRPF4, AOC2, PRKCI, NBR1, ADK, SRCAP, KPNB1, WSB2, RPA1, ADD3, LMX1B, AP1S1, RREB1, FRZB, PPP3R1, NPEPL1, XK, PPFIBP2, IL22RA1, CEP57, GNL3L, MTMR7, ATG3, MEIS3P1, BEX4,
MT1G, CHGA, WNT7A, REEP4, NEU2, MVB12B, ACRV1, IL27RA, LDLRAP1, NCR3, GINS3, CLTB, EPB41L1, MAP2K2, MPZL1, NRXN2, PKLR, API5, DTNA, CEBPD, CTTN, HAVCR1, PTPN21, KCTD14, PIN1P1,
DPF2

Down-regulated or lower (64):
- CCZ1 (CCZ1 vacuolar protein trafficking and biogenesis associated)
- PMM2 (phosphomannomutase 2)
- NR2F6 (nuclear receptor subfamily 2 group F member 6)
- FKBP14 (FKBP prolyl isomerase 14)
- BTG3 (BTG anti-proliferation factor 3)
- ACAA2 (acetyl-CoA acyltransferase 2)
- CHD7 (chromodomain helicase DNA binding protein 7)
- SLC35F6 (solute carrier family 35 member F6)
- SNHG32 (small nucleolar RNA host gene 32)
- FOS (Fos proto-oncogene, AP-1 transcription factor subunit)
- DHRS2 (dehydrogenase/reductase 2)
- HADH (hydroxyacyl-CoA dehydrogenase)
- DDR2 (discoidin domain receptor tyrosine kinase 2)
- CORO1A (coronin 1A)
- AMZ2 (archaelysin family metallopeptidase 2)
- CEBPE (CCAAT enhancer binding protein epsilon)
- ABCE1 (ATP binding cassette subfamily E member 1)
- MTCL1 (microtubule crosslinking factor 1)
- CCR9 (C-C motif chemokine receptor 9)
- ASGR2 (asialoglycoprotein receptor 2)
- ACAP1 (ArfGAP with coiled-coil, ankyrin repeat and PH domains 1)
- OXSM (3-oxoacyl-ACP synthase, mitochondrial)
- CLEC1B (C-type lectin domain family 1 member B)
- ACAN (aggrecan)
- ALDOA (aldolase, fructose-bisphosphate A)
- ZNF79 (zinc finger protein 79)
- OXA1L (OXA1L mitochondrial inner membrane insertase)
- PMPCA (peptidase, mitochondrial processing subunit alpha)
- SGCB (sarcoglycan beta)
- ITGB3 (integrin subunit beta 3)
- APOOL (apolipoprotein O like)
- PNLIPRP2 (pancreatic lipase related protein 2 (gene/pseudogene))
- CRB1 (crumbs cell polarity complex component 1)
- ST3GAL6 (ST3 beta-galactoside alpha-2,3-sialyltransferase 6)
- EPS8 (EGFR pathway substrate 8, signaling adaptor)
- SEC22B (SEC22 homolog B, vesicle trafficking protein)
- RARB (retinoic acid receptor beta)
- CASP2 (caspase 2)
- ZNHIT3 (zinc finger HIT-type containing 3)
- AOAH (acyloxyacyl hydrolase)
- NOP14-AS1 (NOP14 antisense RNA 1)
- BMP7 (bone morphogenetic protein 7)
- PMP22 (peripheral myelin protein 22)
- CSN1S1 (casein alpha s1)
- CCKAR (cholecystokinin A receptor)
- ZNHIT2 (zinc finger HIT-type containing 2)
- CD55 (CD55 molecule (Cromer blood group))
- ZNHIT6 (zinc finger HIT-type containing 6)
- ABHD2 (abhydrolase domain containing 2, acylglycerol lipase)
- CD8B (CD8 subunit beta)
- DHDDS (dehydrodolichyl diphosphate synthase subunit)
- ZNF787 (zinc finger protein 787)
- EZH1 (enhancer of zeste 1 polycomb repressive complex 2 subunit)
- NPBWR2 (neuropeptides B and W receptor 2)
- C6orf62 (chromosome 6 open reading frame 62)
- IGFBP1 (insulin like growth factor binding protein 1)
- CHD3 (chromodomain helicase DNA binding protein 3)
- COL6A1 (collagen type VI alpha 1 chain)
- DENR (density regulated re-initiation and release factor)
- ZNF783 (zinc finger protein 783)
- DNM1 (dynamin 1)
- CHI3L1 (chitinase 3 like 1)
- IKBKE (inhibitor of nuclear factor kappa B kinase subunit epsilon)
- FUBP1 (far upstream element binding protein 1)
